AD-54-IH37_0.01uM
Homo sapiens, Harmonizome dataset NIBR DRUG-seq U2OS MoA Box Gene Expression Profiles

Dose=0.01uM, Entacapone, COMT Inhibitors targeting COMT (Novartis, 5281081)

Link: https://pubchem.ncbi.nlm.nih.gov/compound/5281081
Set type: drug perturbation
Association: gene-drug perturbation associations by differential expression of gene following drug perturbation
Measurement: gene expression by RNA-seq

Increased expression (4):
- ZNF384 (zinc finger protein 384)
- CNTNAP5 (contactin associated protein family member 5)
- RPLP2 (ribosomal protein lateral stalk subunit P2)
- MYL6 (myosin light chain 6)
